Organism: Homo sapiens
Source: Harmonizome dataset NIBR DRUG-seq U2OS MoA Box Gene Expression Profiles
Set type: drug perturbation
Association: gene-drug perturbation associations by differential expression of gene following drug perturbation
Measurement: gene expression by RNA-seq

Increased expression (3):
MYL12B, RPL37, LGALS1

Decreased expression (3):
XPNPEP1, EGFL7, TLE1

Gene list: CB-05-AU50_1uM
Dose=1uM, N-(3-hydroxy-2,4-dioxo-1H-quinazolin-7-yl)acetamide, Nucleotide Excision Repair Inhibitor targeting ERCC1, ERCC4, FEN1 (Novartis, 332819)
Link: https://pubchem.ncbi.nlm.nih.gov/compound/332819
